Organism: Homo sapiens
Source: Harmonizome dataset LINCS L1000 CMAP Signatures of Differentially Expressed Genes for Small Molecules
Set type: small molecule perturbation
Association: gene-small molecule associations by differential expression of gene following small molecule perturbation
Measurement: gene expression by L1000 assay

Increased expression (29):
- 1060P11.3
- ALDH5A1 (aldehyde dehydrogenase 5 family member A1)
- ANOS1 (anosmin 1)
- ARG1 (arginase 1)
- BEX3 (brain expressed X-linked 3)
- BMP7 (bone morphogenetic protein 7)
- CD55 (CD55 molecule (Cromer blood group))
- CDK14 (cyclin dependent kinase 14)
- CHI3L2 (chitinase 3 like 2)
- CHST2 (carbohydrate sulfotransferase 2)
- CLPTM1 (CLPTM1 regulator of GABA type A receptor forward trafficking)
- COCH (cochlin)
- CYBB (cytochrome b-245 beta chain)
- CYP4B1 (cytochrome P450 family 4 subfamily B member 1)
- EFNB2 (ephrin B2)
- KLF4 (KLF transcription factor 4)
- NLRP2 (NLR family pyrin domain containing 2)
- PLEC (plectin)
- PMP2 (peripheral myelin protein 2)
- PRKCA (protein kinase C alpha)
- PTGES (prostaglandin E synthase)
- ROBO1 (roundabout guidance receptor 1)
- SLC22A4 (solute carrier family 22 member 4)
- SLC26A2 (solute carrier family 26 member 2)
- TCF4 (transcription factor 4)
- TMC5 (transmembrane channel like 5)
- TMEM100 (transmembrane protein 100)
- TMSB15A (thymosin beta 15A)
- TUBB2A (tubulin beta 2A class IIa)

Decreased expression (53):
A2M, ABCB1, ALB, APOD, BHLHE41, CADM1, CCND2, CD74, CDC42EP3, CILP, CTSZ, DDC, DDIT3, DDX21, ECM1, EPAS1, EPHA3, FLRT2, FST, IFI27, IGFBP7, IL1A, IPO13, JUP, KLK5,
KRT19, LCN2, LMO2, MAN1A1, MEIS2, P2RX5, PECAM1, PEG10, PEG3, PERP, PROM1, PTHLH, RCAN1, RNASE1, RNF128, SCGB2A1, SCGB2A2, SETBP1, SINHCAF, SKAP2, SPON1, SSPN, SST, TMEM47, TPM4,
TRIM2, VGLL1, VTCN1

Set: BRD-K83972459_JWE-035_HCC515_24_h_0.04_um
